# CPC001 HA1E 6H-BRD-K81209512 (ag 494)-10.0

Organism: Homo sapiens
Source: Enrichr library LINCS L1000 Chem Pert
Set type: genes differentially expressed after treatment with a drug or compound
Resource: https://clue.io/

Up-regulated or higher (55):
IFI44L, ATP8B2, CNPPD1, ACSL5, CD163, LEPR, ENTPD4, APOOL, CD7, MIF, VIPAS39, ABHD2, PPP1CA, ALDH9A1, KIR2DS5, CDC14B, APC2, PPP1R14B, CILP, CLEC1B, IGFBP1, PTK2B, GRK6, CHKB, GTF2IRD1,
GRN, CNOT8, PNLIPRP2, APEH, HNF4A, CACNB2, ARL4A, NR2F6, PPP1R17, ITGB3, BTF3P11, CCDC81, NKAPD1, DSP, FLJ42627, ALDOA, COX5A, C5, LOC644450, ENPP1, DYRK2, BTBD3, ZWILCH, AMZ2, ELK4,
GUCY1B1, CNOT3, FOXG1, CACFD1, ZWINT

Down-regulated or lower (24):
NPC1 CRB1 HAVCR1 CAPZA2 GYG2 CALCRL CDK5R1 ZSCAN12 ANKRA2 AMDHD2 NTRK2 RBMX BAHCC1 BLMH ARID4B BABAM2 INO80B ASXL2 PTPN1 CA14 FAT1 WASF3 TNFRSF21 DTNA
